Set: venetoclax_NCI-H2030
Species: Homo sapiens
Database: Harmonizome dataset Tahoe Therapeutics Tahoe 100M Perturbation Atlas
Description: venetoclax perturbation in NCI-H2030 cell line (Tahoe Therapeutics)
Set type: drug perturbation
Association: gene-drug perturbation associations by differential expression of gene following drug perturbation
Measurement: gene expression by RNA-seq

Increased expression (100):
- MT2A (metallothionein 2A)
- PDE4D (phosphodiesterase 4D)
- PM20D1 (peptidase M20 domain containing 1)
- FNDC3B (fibronectin type III domain containing 3B)
- SMOC1 (SPARC related modular calcium binding 1)
- ZSWIM6 (zinc finger SWIM-type containing 6)
- ARIH1 (ariadne RBR E3 ubiquitin protein ligase 1)
- PLOD2 (procollagen-lysine,2-oxoglutarate 5-dioxygenase 2)
- HIVEP2 (HIVEP zinc finger 2)
- CXCL8 (C-X-C motif chemokine ligand 8)
- GLS2 (glutaminase 2)
- HSP90AB1 (heat shock protein 90 alpha family class B member 1)
- SOD2 (superoxide dismutase 2)
- CRIM1 (cysteine rich transmembrane BMP regulator 1)
- NFAT5 (nuclear factor of activated T cells 5)
- HSP90B1 (heat shock protein 90 beta family member 1)
- ELL2 (elongation factor for RNA polymerase II 2)
- WAC (WW domain containing adaptor with coiled-coil)
- ZC3HAV1 (zinc finger CCCH-type containing, antiviral 1)
- ARHGAP26 (Rho GTPase activating protein 26)
- RICTOR (RPTOR independent companion of MTOR complex 2)
- ZFAND3 (zinc finger AN1-type containing 3)
- KTN1 (kinectin 1)
- SAMD4A (sterile alpha motif domain containing 4A)
- FAM107B (family with sequence similarity 107 member B)
- GBE1 (1,4-alpha-glucan branching enzyme 1)
- EDIL3 (EGF like and discoidin domains 3)
- HNRNPC (heterogeneous nuclear ribonucleoprotein C)
- MYOF (myoferlin)
- FGA (fibrinogen alpha chain)
- ATXN1 (ataxin 1)
- DSCAM (DS cell adhesion molecule)
- MAP4K4 (mitogen-activated protein kinase kinase kinase kinase 4)
- RB1CC1 (RB1 inducible coiled-coil 1)
- GOLGB1 (golgin B1)
- FBXL20 (F-box and leucine rich repeat protein 20)
- SFPQ (splicing factor proline and glutamine rich)
- NEK7 (NIMA related kinase 7)
- MYO1E (myosin IE)
- TBC1D8 (TBC1 domain family member 8)
- HELZ (helicase with zinc finger)
- UBR5 (ubiquitin protein ligase E3 component n-recognin 5)
- CNOT1 (CCR4-NOT transcription complex subunit 1)
- APLP2 (amyloid beta precursor like protein 2)
- SIK3 (SIK family kinase 3)
- IFIT2 (interferon induced protein with tetratricopeptide repeats 2)
- AKAP13 (A-kinase anchoring protein 13)
- NCOA2 (nuclear receptor coactivator 2)
- CHD1 (chromodomain helicase DNA binding protein 1)
- LPP (LIM domain containing preferred translocation partner in lipoma)
- FOS (Fos proto-oncogene, AP-1 transcription factor subunit)
- MACF1 (microtubule actin crosslinking factor 1)
- ABTB2 (ankyrin repeat and BTB domain containing 2)
- KIF5B (kinesin family member 5B)
- PPP1R15A (protein phosphatase 1 regulatory subunit 15A)
- AKAP9 (A-kinase anchoring protein 9)
- KYNU (kynureninase)
- INTS6 (integrator complex subunit 6)
- PHLDB2 (pleckstrin homology like domain family B member 2)
- FOXO3 (forkhead box O3)
- CUL3 (cullin 3)
- EXT1 (exostosin glycosyltransferase 1)
- ARID1B (AT-rich interaction domain 1B)
- YAP1 (Yes1 associated transcriptional regulator)
- BMP6 (bone morphogenetic protein 6)
- TENT5A (terminal nucleotidyltransferase 5A)
- TRA2A (transformer 2 alpha homolog)
- PTPRJ (protein tyrosine phosphatase receptor type J)
- MLLT10 (MLLT10 histone lysine methyltransferase DOT1L cofactor)
- KIAA0319 (KIAA0319)
- CCPG1 (cell cycle progression 1)
- WWOX (WW domain containing oxidoreductase)
- PDE10A (phosphodiesterase 10A)
- PHF3 (PHD finger protein 3)
- GALNT2 (polypeptide N-acetylgalactosaminyltransferase 2)
- TPM3 (tropomyosin 3)
- FTH1 (ferritin heavy chain 1)
- MED13 (mediator complex subunit 13)
- SPAG9 (sperm associated antigen 9)
- UBASH3B (ubiquitin associated and SH3 domain containing B)
- EPAS1 (endothelial PAS domain protein 1)
- MGAT5 (alpha-1,6-mannosylglycoprotein 6-beta-N-acetylglucosaminyltransferase)
- BBX (BBX high mobility group box domain containing)
- ATF6 (activating transcription factor 6)
- UBR2 (ubiquitin protein ligase E3 component n-recognin 2)
- NIPBL (NIPBL cohesin loading factor)
- HYCC1 (hyccin PI4KA lipid kinase complex subunit 1)
- SLMAP (sarcolemma associated protein)
- PHIP (PHIP subunit of CUL4-Ring ligase complex)
- PPFIBP1 (PPFIB scaffold protein 1)
- CSNK1A1 (casein kinase 1 alpha 1)
- POLR2A (RNA polymerase II subunit A)
- CCL5 (C-C motif chemokine ligand 5)
- PTGES2 (prostaglandin E synthase 2)
- KIF13A (kinesin family member 13A)
- SEC31A (SEC31 homolog A, COPII component)
- NUP98 (nucleoporin 98 and 96 precursor)
- COPA (coat protein complex I subunit alpha)
- LOC102724023 (glutamine amidotransferase class 1 domain containing 3B)
- BNIP3L (BCL2 interacting protein 3 like)

Decreased expression (100):
- GAPDH (glyceraldehyde-3-phosphate dehydrogenase)
- TXNRD1 (thioredoxin reductase 1)
- GRAMD1B (GRAM domain containing 1B)
- ROBO2 (roundabout guidance receptor 2)
- IGF2 (insulin like growth factor 2)
- ACTG1 (actin gamma 1)
- FTL (ferritin light chain)
- VIM (vimentin)
- PTMA (prothymosin alpha)
- THSD4 (thrombospondin type 1 domain containing 4)
- PABPC1 (poly(A) binding protein cytoplasmic 1)
- TM4SF1 (transmembrane 4 L six family member 1)
- RPS21 (ribosomal protein S21)
- HSP90AA1 (heat shock protein 90 alpha family class A member 1)
- RPL19 (ribosomal protein L19)
- TFPI2 (tissue factor pathway inhibitor 2)
- RPL35A (ribosomal protein L35a)
- RPL23 (ribosomal protein L23)
- HDAC9 (histone deacetylase 9)
- TMSB10 (thymosin beta 10)
- RPL37A (ribosomal protein L37a)
- BICC1 (BicC family RNA binding protein 1)
- RPS27A (ribosomal protein S27a)
- CMIP (c-Maf inducing protein)
- RPL36 (ribosomal protein L36)
- NRG1 (neuregulin 1)
- RPS12 (ribosomal protein S12)
- RPS8 (ribosomal protein S8)
- AP2B1 (adaptor related protein complex 2 subunit beta 1)
- SLC38A2 (solute carrier family 38 member 2)
- MTHFD1L (methylenetetrahydrofolate dehydrogenase (NADP+ dependent) 1 like)
- RPS19 (ribosomal protein S19)
- RPS3 (ribosomal protein S3)
- RPS29 (ribosomal protein S29)
- RPL31 (ribosomal protein L31)
- PKM (pyruvate kinase M1/2)
- AK1 (adenylate kinase 1)
- PFDN2 (prefoldin subunit 2)
- SCD (stearoyl-CoA desaturase)
- RPS25 (ribosomal protein S25)
- KPNB1 (karyopherin subunit beta 1)
- RPL26 (ribosomal protein L26)
- EGR1 (early growth response 1)
- TPM4 (tropomyosin 4)
- EEF2 (eukaryotic translation elongation factor 2)
- HMGA1 (high mobility group AT-hook 1)
- RPLP1 (ribosomal protein lateral stalk subunit P1)
- IGFBP4 (insulin like growth factor binding protein 4)
- P4HB (prolyl 4-hydroxylase subunit beta)
- RPL13A (ribosomal protein L13a)
- RPS6 (ribosomal protein S6)
- TPT1 (tumor protein, translationally-controlled 1)
- EIF1 (eukaryotic translation initiation factor 1)
- VDAC1 (voltage dependent anion channel 1)
- RSL1D1 (ribosomal L1 domain containing 1)
- RACK1 (receptor for activated C kinase 1)
- ACACA (acetyl-CoA carboxylase alpha)
- RPL5 (ribosomal protein L5)
- KCNQ5 (potassium voltage-gated channel subfamily Q member 5)
- IER3 (immediate early response 3)
- RPS17 (ribosomal protein S17)
- SF3B2 (splicing factor 3b subunit 2)
- MAML3 (mastermind like transcriptional coactivator 3)
- RPS24 (ribosomal protein S24)
- OSMR (oncostatin M receptor)
- RPL11 (ribosomal protein L11)
- MAP1B (microtubule associated protein 1B)
- THBS1 (thrombospondin 1)
- RPL34 (ribosomal protein L34)
- SLC7A11 (solute carrier family 7 member 11)
- RPLP2 (ribosomal protein lateral stalk subunit P2)
- RPL37 (ribosomal protein L37)
- HSPA5 (heat shock protein family A (Hsp70) member 5)
- SRGAP1 (SLIT-ROBO Rho GTPase activating protein 1)
- RPL9 (ribosomal protein L9)
- GARS1 (glycyl-tRNA synthetase 1)
- SERF2 (small EDRK-rich factor 2)
- NAV3 (neuron navigator 3)
- RPS16 (ribosomal protein S16)
- RPL12 (ribosomal protein L12)
- EIF5B (eukaryotic translation initiation factor 5B)
- RCC1 (regulator of chromosome condensation 1)
- CAVIN1 (caveolae associated protein 1)
- AHNAK (AHNAK nucleoprotein)
- RPL8 (ribosomal protein L8)
- RPS13 (ribosomal protein S13)
- PA2G4 (proliferation-associated 2G4)
- RPS23 (ribosomal protein S23)
- RPS10 (ribosomal protein S10)
- CAP1 (cyclase associated actin cytoskeleton regulatory protein 1)
- ATP5F1B (ATP synthase F1 subunit beta)
- RTN4 (reticulon 4)
- DGKD (diacylglycerol kinase delta)
- BABAM2 (BRISC and BRCA1 A complex member 2)
- EEF1D (eukaryotic translation elongation factor 1 delta)
- RPL7 (ribosomal protein L7)
- RPL38 (ribosomal protein L38)
- NUCKS1 (nuclear casein kinase and cyclin dependent kinase substrate 1)
- NQO1 (NAD(P)H quinone dehydrogenase 1)
- RPS14 (ribosomal protein S14)
